Organism: Mus musculus (genes given as human orthologs)
Source: Harmonizome dataset RummaGEO Gene Perturbation Signatures
Set type: gene perturbation
Association: gene-gene perturbation associations by differential expression of genes across RNA-seq samples from NCBI GEO
Measurement: gene expression by RNA-seq

Increased expression (293):
PLCB3, VAV2, TBX5, DGKA, DLL3, NKX2-5, PAX8, HOMER2, KANK1, FOXG1, LMX1B, MAP3K20, PLCD1, HOXA4, LHX2, SPRY1, FZR1, ZDBF2, RARA, DRD4, DMRT3, HOXB6, DMRT2, C1QTNF1, LAMC1,
PAX2, CRTAC1, MC4R, EVC2, MYO7B, HOXA13, MTNR1B, PNOC, ITPKB, FGF4, PTGIS, RBM20, FIGNL2, BARX1, HOXD9, RASA4, NKX2-3, SPAG6, CLDN3, TIAM2, SP9, HOXD10, GRM4, UNC5B, SLC17A7,
HOXC13, ABCC4, ESRP1, NR6A1, CCNO, HOXD4, HMX1, CRABP1, CNIH3, SKAP2, MYRF, HOXA3, MBTPS1, EMX1, PSMB8, THBS4, VGLL3, HOXD3, ZFYVE28, NFE2L3, FOXL2, MEIS2, FOXC2, ZAR1, ASIC1,
ZNF703, MARVELD1, NRTN, HOXA10, TTC29, WNK4, NPY1R, FOXA1, HOXB3, RPP25, PALM2AKAP2, RNF207, LLGL2, BCAS1, HEY2, DOCK5, TPM2, USP53, SPINT1, SLC37A2, SYNDIG1, SOX6, BMPR1B, FLRT1, SLTM,
KLHL14, HOXB2, VAX2, HOXC4, L1TD1, PPP1R3D, TNFRSF1A, NGFR, VILL, RGS16, EFHD2, SULF2, PHLDA3, APOH, LPL, REN, GALNT10, ISM2, GRIN2C, RFLNA, RAB11FIP1, LAMP5, WSCD2, LMO7, ZNF503,
ZBTB42, SLIT3, HMX2, GPR153, CYP1B1, DPYSL4, DUSP9, SLC10A4, CDKN2B, NEXN, SLC13A5, HMX3, KHK, BAG3, CYB5R2, HOXC8, SCUBE3, PRRX2, HOXA11, POU4F1, PALM3, MYORG, HOXC10, SHROOM3, HOXC5,
HOXB9, TAP1, RSRC1, RIPK4, HESX1, TSPAN17, KIF26A, BMI1, HTATIP2, HOXA5, NAB2, HOXB4, QPRT, FGD5, SESN2, RPS6KA4, SLC30A3, EPCAM, BMP7, PMAIP1, ABAT, S1PR3, FGF5, TBX15, EPOP,
POU4F2, MAF, MUC5AC, CDC50B, SLC17A6, CRHR1, BTBD17, TSHZ3, NLRP6, PLAGL1, HOXB8, HOXB5, SCX, LRP5, RBPMS2, PPL, HAND2, KCP, ONECUT1, RNF213, PITX2, PROX1, GALNT9, SERHL2, HOXB13,
CRB1, GNG7, GRHL3, PLEC, KCNIP2, HOXA6, CAPN1, CLCF1, PODXL, SYT13, TSPAN33, MMD2, DLK1, MECOM, ARMH4, RPRML, PKP2, PIK3IP1, TRIM71, APCDD1, ONECUT2, AFF1, STON2, PARP12, GPR156,
SHOX2, CMTM7, ITGA5, TCF24, OBSCN, HOXB7, HOXA7, PRR5L, SIPA1L2, PTPRN, KCNJ4, BARHL2, TWIST1, TAL1, GRTP1, PRKCD, GRID2IP, CRLF1, RHBDF2, PDE1B, SEPTIN8, FBLN1, ATOH7, FRMD4B, WNT8A,
GLIS1, ZC3HAV1, P3H4, VSIG10, HSD11B2, DDX43, STAC2, PSAT1, NEUROD4, HOXC9, SACK1G, HOXD8, TMEM176B, TSHZ1, CHRNA4, TMEM163, CLDN6, PRSS16, FOXD2, HOXC12, GFRA3, SLC6A5, MOXD1, LEF1, FOXD3,
ADCYAP1, COMMD3, PLEKHH3, VWA2, LTBP4, SALL1, KIZ, PARVB, PBDC1, SIX4, PLEK2, SHISA3, PPM1E, MAB21L2, CLDN7, HOXC6, GSN, MMP2

Decreased expression (44):
CACNG7 TRIB1 FGF3 KCNJ3 OTOF SLC1A6 NDP KCNA4 SLITRK6 SKOR2 PTP4A1 EZH2 OLIG2 ARHGAP15 HAS2 SMS ZBTB18 FABP7 MZT1 CTSK ADAMTS2 TSN ETV1 BTG1 CHN2
PDGFC PPP2R2B ZEB2 ESRRB NXPH4 LCORL TRPC4 RGS4 DPY19L1 B3GLCT MFAP3L HDGFL1 NECTIN3 SPOCK3 KCNK7 GUCY1A1 UGCG NRP2 GPM6B

Set: GSE80222_1_v_0_ezh2_mouse
mrna strain background c57bl/6 129 developmental stage e13.5 /variation wild type embryonic cerebellum wt vs mrna strain background c57bl/6 129 developmental stage e13.5 /variation ezh2 deletion embryonic cerebellum ezh2ko (RummaGEO, )
Study: GSE80222
Link: https://rummageo.com/term-search?q=GSE80222
